Organism: Homo sapiens
Source: Harmonizome dataset Tahoe Therapeutics Tahoe 100M Perturbation Atlas
Set type: drug perturbation
Association: gene-drug perturbation associations by differential expression of gene following drug perturbation
Measurement: gene expression by RNA-seq

Increased expression (100):
- P4HB (prolyl 4-hydroxylase subunit beta)
- NDRG1 (N-myc downstream regulated 1)
- PHLDA1 (pleckstrin homology like domain family A member 1)
- HSP90B1 (heat shock protein 90 beta family member 1)
- EGR1 (early growth response 1)
- UBA6 (ubiquitin like modifier activating enzyme 6)
- FAM13A (family with sequence similarity 13 member A)
- KMT2E (lysine methyltransferase 2E (inactive))
- ARRDC3 (arrestin domain containing 3)
- HILPDA (hypoxia inducible lipid droplet associated)
- MSN (moesin)
- SRRM2 (serine/arginine repetitive matrix 2)
- NFKBIA (NFKB inhibitor alpha)
- PCBP2 (poly(rC) binding protein 2)
- STC1 (stanniocalcin 1)
- GOLGA4 (golgin A4)
- HYOU1 (hypoxia up-regulated 1)
- MYH9 (myosin heavy chain 9)
- KCNMA1 (potassium calcium-activated channel subfamily M alpha 1)
- HSP90AB1 (heat shock protein 90 alpha family class B member 1)
- ANKRD37 (ankyrin repeat domain 37)
- MCL1 (MCL1 apoptosis regulator, BCL2 family member)
- LAMC2 (laminin subunit gamma 2)
- FHIP1A (FHF complex subunit HOOK interacting protein 1A)
- HNRNPA1 (heterogeneous nuclear ribonucleoprotein A1)
- DDIT4 (DNA damage inducible transcript 4)
- SLCO4A1 (solute carrier organic anion transporter family member 4A1)
- TSC22D2 (TSC22 domain family member 2)
- RPS6 (ribosomal protein S6)
- MKI67 (marker of proliferation Ki-67)
- ATP13A3 (ATPase 13A3)
- WASF2 (WASP family member 2)
- RBPJ (recombination signal binding protein for immunoglobulin kappa J region)
- LANCL2 (LanC like glutathione S-transferase 2)
- RSRC2 (arginine and serine rich coiled-coil 2)
- BRD2 (bromodomain containing 2)
- PNN (pinin, desmosome associated protein)
- SRP54 (signal recognition particle 54)
- SPAG9 (sperm associated antigen 9)
- MIDEAS (mitotic deacetylase associated SANT domain protein)
- GIGYF2 (GRB10 interacting GYF protein 2)
- APLP2 (amyloid beta precursor like protein 2)
- CSNK1E (casein kinase 1 epsilon)
- NUP58 (nucleoporin 58)
- ADAM17 (ADAM metallopeptidase domain 17)
- FOSL1 (FOS like 1, AP-1 transcription factor subunit)
- RAB7A (RAB7A, member RAS oncogene family)
- BAZ2A (bromodomain adjacent to zinc finger domain 2A)
- TPM3 (tropomyosin 3)
- HDGF (heparin binding growth factor)
- CCNL1 (cyclin L1)
- PDIA3 (protein disulfide isomerase family A member 3)
- RNASEH2A (ribonuclease H2 subunit A)
- RPS12 (ribosomal protein S12)
- SLC2A1 (solute carrier family 2 member 1)
- SNX9 (sorting nexin 9)
- SREK1 (splicing regulatory glutamic acid and lysine rich protein 1)
- SLC11A2 (solute carrier family 11 member 2)
- HMGA1 (high mobility group AT-hook 1)
- BCL9L (BCL9 like)
- PTMA (prothymosin alpha)
- NGLY1 (N-glycanase 1)
- RBM25 (RNA binding motif protein 25)
- AKAP12 (A-kinase anchoring protein 12)
- PTPN12 (protein tyrosine phosphatase non-receptor type 12)
- CDKN2A (cyclin dependent kinase inhibitor 2A)
- VEZT (vezatin, adherens junctions transmembrane protein)
- RNMT (RNA guanine-7 methyltransferase)
- ENTPD7 (ectonucleoside triphosphate diphosphohydrolase 7)
- KTN1 (kinectin 1)
- ATF4 (activating transcription factor 4)
- PCBP1 (poly(rC) binding protein 1)
- TM9SF3 (transmembrane 9 superfamily member 3)
- PTPRJ (protein tyrosine phosphatase receptor type J)
- POFUT4 (protein O-fucosyltransferase 4)
- SETD5 (SET domain containing 5)
- NR1D1 (nuclear receptor subfamily 1 group D member 1)
- SOS2 (SOS Ras/Rho guanine nucleotide exchange factor 2)
- ANXA5 (annexin A5)
- PDIA6 (protein disulfide isomerase family A member 6)
- VIM (vimentin)
- RBCK1 (RANBP2-type and C3HC4-type zinc finger containing 1)
- HSP90AA1 (heat shock protein 90 alpha family class A member 1)
- TOM1 (target of myb1 membrane trafficking protein)
- CAMTA1 (calmodulin binding transcription activator 1)
- RAB6A (RAB6A, member RAS oncogene family)
- B3GNT5 (UDP-GlcNAc:betaGal beta-1,3-N-acetylglucosaminyltransferase 5)
- CYLD (CYLD lysine 63 deubiquitinase)
- INSIG2 (insulin induced gene 2)
- CDK2AP2 (cyclin dependent kinase 2 associated protein 2)
- TNIP1 (TNFAIP3 interacting protein 1)
- IFNAR2 (interferon alpha and beta receptor subunit 2)
- SMAD4 (SMAD family member 4)
- RNF149 (ring finger protein 149)
- ZFC3H1 (zinc finger C3H1-type containing)
- LUC7L3 (LUC7 like 3 pre-mRNA splicing factor)
- PPP1R15A (protein phosphatase 1 regulatory subunit 15A)
- ACBD3 (acyl-CoA binding domain containing 3)
- EIF4G1 (eukaryotic translation initiation factor 4 gamma 1)
- DUSP5 (dual specificity phosphatase 5)

Decreased expression (100):
GAPDH EGFR ASPH LMO7 TPT1 TXNRD1 AHNAK LRP1B GPRC5A OSMR PTPRM EFNA5 H1-0 PATJ ANXA2 HSPA5 TMTC2 CAV1 THSD4 ANKRD10 PGK1 SLC7A11 TMSB10 PDE4D ZBTB20
SLTM LRBA SEMA3C HDLBP MYOF LGALS12 ERO1A CANX AKR1C1 ARHGAP32 SMYD3 DSCAM DOCK5 SHANK2 TBC1D22A UGDH MYL12A USP34 LPP PKM EXT1 AGAP1 RNF213 INTS6 ELL2
NABP1 TRAPPC9 PHLDB2 CEACAM6 ABLIM1 GM2A NR3C1 RAB10 CD55 PITPNC1 TES EIF4G3 DDX5 SLC38A1 RPS24 HBP1 DOCK1 KDM3A RICTOR MCTP1 MAML3 SLC38A2 RAB1A RERE FOXP1
AGO2 PJA2 RPL35A NCOA3 RIMS2 RALGAPA2 IGF1R ARIH1 UBC ST14 UGGT2 VCL NAMPT SRGAP1 SLC9D1 MGST1 ZSWIM6 SUMF1 LRP12 HNRNPA2B1 SOD2 GRAMD1B ACTG1 BRIP1 PARP14

Gene set: Verteporfin_NCI-H1573
Verteporfin perturbation in NCI-H1573 cell line (Tahoe Therapeutics)
